# Larotrectinib sulfate_HepG2/C3A

Organism: Homo sapiens
Source: Harmonizome dataset Tahoe Therapeutics Tahoe 100M Perturbation Atlas
Set type: drug perturbation
Association: gene-drug perturbation associations by differential expression of gene following drug perturbation
Measurement: gene expression by RNA-seq

Larotrectinib sulfate perturbation in HepG2/C3A cell line (Tahoe Therapeutics)

Increased expression (100):
- ERRFI1 (ERBB receptor feedback inhibitor 1)
- SPTBN1 (spectrin beta, non-erythrocytic 1)
- APOB (apolipoprotein B)
- ITGA2 (integrin subunit alpha 2)
- RERE (arginine-glutamic acid dipeptide repeats)
- FNDC3B (fibronectin type III domain containing 3B)
- GPAM (glycerol-3-phosphate acyltransferase, mitochondrial)
- SLC38A2 (solute carrier family 38 member 2)
- VPS54 (VPS54 subunit of GARP complex)
- DCBLD2 (discoidin, CUB and LCCL domain containing 2)
- ELL2 (elongation factor for RNA polymerase II 2)
- SORL1 (sortilin related receptor 1)
- AFDN (afadin, adherens junction formation factor)
- TRIO (trio Rho guanine nucleotide exchange factor)
- DOCK4 (dedicator of cytokinesis 4)
- MYH9 (myosin heavy chain 9)
- ARHGAP9 (Rho GTPase activating protein 9)
- AKAP12 (A-kinase anchoring protein 12)
- NKD1 (NKD inhibitor of Wnt signaling pathway 1)
- MAML2 (mastermind like transcriptional coactivator 2)
- ACSL4 (acyl-CoA synthetase long chain family member 4)
- EIF3A (eukaryotic translation initiation factor 3 subunit A)
- DSPP (dentin sialophosphoprotein)
- MAP4K4 (mitogen-activated protein kinase kinase kinase kinase 4)
- SAMD4A (sterile alpha motif domain containing 4A)
- ABTB3 (ankyrin repeat and BTB domain containing 3)
- KDM3A (lysine demethylase 3A)
- SLC2A3 (solute carrier family 2 member 3)
- RAI14 (retinoic acid induced 14)
- HSPA5 (heat shock protein family A (Hsp70) member 5)
- MDM2 (MDM2 proto-oncogene)
- TNS1 (tensin 1)
- PTPRM (protein tyrosine phosphatase receptor type M)
- EML4 (EMAP like 4)
- RALGAPA2 (Ral GTPase activating protein catalytic subunit alpha 2)
- SESTD1 (SEC14 and spectrin domain containing 1)
- MSI2 (musashi RNA binding protein 2)
- ENAH (ENAH actin regulator)
- IGF1R (insulin like growth factor 1 receptor)
- CTSB (cathepsin B)
- TRIM26 (tripartite motif containing 26)
- RBM39 (RNA binding motif protein 39)
- PLOD2 (procollagen-lysine,2-oxoglutarate 5-dioxygenase 2)
- SDC4 (syndecan 4)
- UBR4 (ubiquitin protein ligase E3 component n-recognin 4)
- LCOR (ligand dependent nuclear receptor corepressor)
- SERINC1 (serine incorporator 1)
- PEG3 (paternally expressed 3)
- IQSEC1 (IQ motif and Sec7 domain ArfGEF 1)
- MTUS1 (microtubule associated scaffold protein 1)
- ASAP2 (ArfGAP with SH3 domain, ankyrin repeat and PH domain 2)
- SMAD3 (SMAD family member 3)
- RASGRF2 (Ras protein specific guanine nucleotide releasing factor 2)
- ABCA1 (ATP binding cassette subfamily A member 1)
- PUM2 (pumilio RNA binding family member 2)
- FMNL2 (formin like 2)
- TF (transferrin)
- LRRC1 (leucine rich repeat containing 1)
- FRMD5 (FERM domain containing 5)
- MALT1 (MALT1 paracaspase)
- MACF1 (microtubule actin crosslinking factor 1)
- TNS3 (tensin 3)
- CNKSR3 (CNKSR family member 3)
- VMP1 (vacuole membrane protein 1)
- PDGFB (platelet derived growth factor subunit B)
- EEF1A1 (eukaryotic translation elongation factor 1 alpha 1)
- DOCK5 (dedicator of cytokinesis 5)
- ZEB1 (zinc finger E-box binding homeobox 1)
- ANO6 (anoctamin 6)
- BHLHE40 (basic helix-loop-helix family member e40)
- CAMTA1 (calmodulin binding transcription activator 1)
- NPM1 (nucleophosmin 1)
- FNIP1 (folliculin interacting protein 1)
- EIF4B (eukaryotic translation initiation factor 4B)
- IGF2R (insulin like growth factor 2 receptor)
- HLF (HLF transcription factor, PAR bZIP family member)
- QKI (QKI, KH domain containing RNA binding)
- WWTR1 (WW domain containing transcription regulator 1)
- PLEC (plectin)
- ASXL1 (ASXL transcriptional regulator 1)
- H1-0 (H1.0 linker histone)
- LRMDA (leucine rich melanocyte differentiation associated)
- UACA (uveal autoantigen with coiled-coil domains and ankyrin repeats)
- NEDD4L (NEDD4 like E3 ubiquitin protein ligase)
- MTSS1 (MTSS I-BAR domain containing 1)
- TCF12 (transcription factor 12)
- PPP6R3 (protein phosphatase 6 regulatory subunit 3)
- TBL1XR1 (TBL1X/Y related 1)
- ANKRD10 (ankyrin repeat domain 10)
- CYTH1 (cytohesin 1)
- RPL14 (ribosomal protein L14)
- ZFHX3 (zinc finger homeobox 3)
- PRKCA (protein kinase C alpha)
- HNRNPR (heterogeneous nuclear ribonucleoprotein R)
- NIPBL (NIPBL cohesin loading factor)
- IGF2BP2 (insulin like growth factor 2 mRNA binding protein 2)
- HSPA8 (heat shock protein family A (Hsp70) member 8)
- PKP4 (plakophilin 4)
- CCNY (cyclin Y)
- VCAN (versican)

Decreased expression (100):
- IGF2 (insulin like growth factor 2)
- SERPINA1 (serpin family A member 1)
- MT2A (metallothionein 2A)
- SERPINA3 (serpin family A member 3)
- GAPDH (glyceraldehyde-3-phosphate dehydrogenase)
- TIMP1 (TIMP metallopeptidase inhibitor 1)
- C3 (complement C3)
- FTL (ferritin light chain)
- APOA2 (apolipoprotein A2)
- TMSB10 (thymosin beta 10)
- IGFBP1 (insulin like growth factor binding protein 1)
- RPS6 (ribosomal protein S6)
- RPLP1 (ribosomal protein lateral stalk subunit P1)
- RPS19 (ribosomal protein S19)
- AHSG (alpha 2-HS glycoprotein)
- SERPINE1 (serpin family E member 1)
- ENO1 (enolase 1)
- RPL37A (ribosomal protein L37a)
- RPL35A (ribosomal protein L35a)
- HMGA1 (high mobility group AT-hook 1)
- NDRG1 (N-myc downstream regulated 1)
- RPS8 (ribosomal protein S8)
- RPS12 (ribosomal protein S12)
- MARCKS (myristoylated alanine rich protein kinase C substrate)
- APOA1 (apolipoprotein A1)
- RPLP2 (ribosomal protein lateral stalk subunit P2)
- PLIN2 (perilipin 2)
- HSP90B1 (heat shock protein 90 beta family member 1)
- RPL23 (ribosomal protein L23)
- RPL36 (ribosomal protein L36)
- P4HB (prolyl 4-hydroxylase subunit beta)
- RPL31 (ribosomal protein L31)
- HSP90AA1 (heat shock protein 90 alpha family class A member 1)
- PDIA3 (protein disulfide isomerase family A member 3)
- LOC112694756 (uncharaterized LOC112694756)
- SVIL (supervillin)
- POTEF (POTE ankyrin domain family member F)
- SCD (stearoyl-CoA desaturase)
- B2M (beta-2-microglobulin)
- PKM (pyruvate kinase M1/2)
- RPS5 (ribosomal protein S5)
- RPLP0 (ribosomal protein lateral stalk subunit P0)
- TNFSF14 (TNF superfamily member 14)
- EGR1 (early growth response 1)
- RPL28 (ribosomal protein L28)
- RPL9 (ribosomal protein L9)
- RPS13 (ribosomal protein S13)
- RPS25 (ribosomal protein S25)
- GMDS (GDP-mannose 4,6-dehydratase)
- APOE (apolipoprotein E)
- RPS29 (ribosomal protein S29)
- RPL34 (ribosomal protein L34)
- PABPC1 (poly(A) binding protein cytoplasmic 1)
- AMBP (alpha-1-microglobulin/bikunin precursor)
- RPS23 (ribosomal protein S23)
- RPL11 (ribosomal protein L11)
- RPL5 (ribosomal protein L5)
- S100A9 (S100 calcium binding protein A9)
- CST3 (cystatin C)
- ERO1A (endoplasmic reticulum oxidoreductase 1 alpha)
- RPS21 (ribosomal protein S21)
- CPE (carboxypeptidase E)
- RPL12 (ribosomal protein L12)
- PHLDA1 (pleckstrin homology like domain family A member 1)
- ATP5F1E (ATP synthase F1 subunit epsilon)
- LDHA (lactate dehydrogenase A)
- PDLIM5 (PDZ and LIM domain 5)
- LCN2 (lipocalin 2)
- RPL37 (ribosomal protein L37)
- PTCHD4 (patched domain containing 4)
- IFITM1 (interferon induced transmembrane protein 1)
- RPL19 (ribosomal protein L19)
- HSP90AB1 (heat shock protein 90 alpha family class B member 1)
- HSPD1 (heat shock protein family D (Hsp60) member 1)
- EIF1 (eukaryotic translation initiation factor 1)
- CYB5R3 (cytochrome b5 reductase 3)
- RPL8 (ribosomal protein L8)
- EEF2 (eukaryotic translation elongation factor 2)
- RPL17-C18orf32 (RPL17-C18orf32 readthrough)
- ICAM1 (intercellular adhesion molecule 1)
- TPM4 (tropomyosin 4)
- RPL38 (ribosomal protein L38)
- ZFP36L1 (ZFP36 like 1 zinc finger CCCH-type)
- RPS15 (ribosomal protein S15)
- PFN1 (profilin 1)
- PSMA7 (proteasome 20S subunit alpha 7)
- ZBTB20 (zinc finger and BTB domain containing 20)
- ISG15 (ISG15 ubiquitin like modifier)
- RPS24 (ribosomal protein S24)
- GBE1 (1,4-alpha-glucan branching enzyme 1)
- RPL36A (ribosomal protein L36a)
- RPL32 (ribosomal protein L32)
- NPAS2 (neuronal PAS domain protein 2)
- HLA-A (major histocompatibility complex, class I, A)
- CCDC88A (coiled-coil and HOOK domain protein 88A)
- PPIG (peptidylprolyl isomerase G)
- RPS10 (ribosomal protein S10)
- RPL30 (ribosomal protein L30)
- RPL27 (ribosomal protein L27)
- GNAS (GNAS complex locus)
